Organism: Homo sapiens
Source: Harmonizome dataset Tahoe Therapeutics Tahoe 100M Perturbation Atlas
Set type: drug perturbation
Association: gene-drug perturbation associations by differential expression of gene following drug perturbation
Measurement: gene expression by RNA-seq

Increased expression (100):
IGF2, SERPINA1, C3, IGFBP1, ERRFI1, ITGA2, RPL3, FTH1, GBE1, ZFP36, DNAJB1, TNS1, PHLDA1, GLS2, LRRTM4, RSRC2, TNFAIP3, SVIL, GPAM, BHLHE40, TCIM, ID2, MARCHF3, RTN4, ZFP36L2,
VEGFA, FNIP1, DIP2B, SLC2A3, EGR1, CENPF, PHLDB2, BCL2L1, TOP1, ICAM1, MKI67, ORM1, RHOB, HIVEP2, VCAN, CRY1, SYNE1, NDRG1, PTP4A1, SLC20A1, DSPP, RNASEH2A, LMO7, SYF2, ZFP36L1,
HSPH1, B4GALT5, PLXDC2, STK38L, PAPOLA, RBBP6, SLC2A13, ITGAV, IFNGR1, PRRC2A, STK35, FAF2, NUB1, KIF13B, RALGAPA2, CTNNB1, DOCK5, SLC1A2, ANXA5, LOC102724023, SERPINB9, SPATS2L, MCFD2, DHRS2, AGFG1,
NSFL1C, ADGRD1, A1CF, IL1RAP, EPC2, NFKBIZ, CTNND1, KYNU, CEBPD, CRLS1, PCK1, FRK, MTX2, SKIL, NSMAF, CLIC1, YWHAG, FZD5, PRXL2A, FAXDC2, PRPF38B, PRELID2, IL17RB, ASAH1, SRSF3

Decreased expression (100):
- FBF1 (Fas binding factor 1)
- MT2A (metallothionein 2A)
- GPC3 (glypican 3)
- RERE (arginine-glutamic acid dipeptide repeats)
- EHBP1 (EH domain binding protein 1)
- PLCB1 (phospholipase C beta 1)
- GPC6 (glypican 6)
- ENO1 (enolase 1)
- AHSG (alpha 2-HS glycoprotein)
- HSP90B1 (heat shock protein 90 beta family member 1)
- ELL2 (elongation factor for RNA polymerase II 2)
- FNDC3B (fibronectin type III domain containing 3B)
- LRMDA (leucine rich melanocyte differentiation associated)
- ROBO1 (roundabout guidance receptor 1)
- ZFAND3 (zinc finger AN1-type containing 3)
- GNAS (GNAS complex locus)
- GAPDH (glyceraldehyde-3-phosphate dehydrogenase)
- HSPA5 (heat shock protein family A (Hsp70) member 5)
- EML4 (EMAP like 4)
- ZMYND8 (zinc finger MYND-type containing 8)
- TMEM123 (transmembrane protein 123)
- RBM39 (RNA binding motif protein 39)
- PTPRM (protein tyrosine phosphatase receptor type M)
- MAML2 (mastermind like transcriptional coactivator 2)
- GMDS (GDP-mannose 4,6-dehydratase)
- TRIO (trio Rho guanine nucleotide exchange factor)
- MARCKS (myristoylated alanine rich protein kinase C substrate)
- P4HA1 (prolyl 4-hydroxylase subunit alpha 1)
- SESTD1 (SEC14 and spectrin domain containing 1)
- TF (transferrin)
- ZBTB20 (zinc finger and BTB domain containing 20)
- AKAP12 (A-kinase anchoring protein 12)
- PLOD2 (procollagen-lysine,2-oxoglutarate 5-dioxygenase 2)
- RPS24 (ribosomal protein S24)
- APOE (apolipoprotein E)
- TRIM26 (tripartite motif containing 26)
- BIRC6 (baculoviral IAP repeat containing 6)
- RPS6 (ribosomal protein S6)
- PEG3 (paternally expressed 3)
- RPL5 (ribosomal protein L5)
- KDM3A (lysine demethylase 3A)
- TPT1 (tumor protein, translationally-controlled 1)
- NPAS2 (neuronal PAS domain protein 2)
- ANKRD11 (ankyrin repeat domain 11)
- PDLIM5 (PDZ and LIM domain 5)
- RPS8 (ribosomal protein S8)
- PARD3 (par-3 family cell polarity regulator)
- IGF1R (insulin like growth factor 1 receptor)
- FARP1 (FERM, ARH/RhoGEF and pleckstrin domain protein 1)
- ITPR2 (inositol 1,4,5-trisphosphate receptor type 2)
- HNRNPU (heterogeneous nuclear ribonucleoprotein U)
- UBE2D2 (ubiquitin conjugating enzyme E2 D2)
- TM4SF1 (transmembrane 4 L six family member 1)
- TMSB10 (thymosin beta 10)
- RPL23 (ribosomal protein L23)
- PTTG1IP (PTTG1 interacting protein)
- ITGA1 (integrin subunit alpha 1)
- STAT1 (signal transducer and activator of transcription 1)
- TIMP1 (TIMP metallopeptidase inhibitor 1)
- WDR45B (WD repeat domain 45B)
- HSP90AB1 (heat shock protein 90 alpha family class B member 1)
- FRMD5 (FERM domain containing 5)
- SERPINA3 (serpin family A member 3)
- FAM135A (family with sequence similarity 135 member A)
- NKD1 (NKD inhibitor of Wnt signaling pathway 1)
- LYZ (lysozyme)
- LDHA (lactate dehydrogenase A)
- MDM2 (MDM2 proto-oncogene)
- MSI2 (musashi RNA binding protein 2)
- RPL35A (ribosomal protein L35a)
- AMBP (alpha-1-microglobulin/bikunin precursor)
- CANX (calnexin)
- FN1 (fibronectin 1)
- TBC1D8 (TBC1 domain family member 8)
- TNRC6B (trinucleotide repeat containing adaptor 6B)
- GK (glycerol kinase)
- MAGI2 (membrane associated guanylate kinase, WW and PDZ domain containing 2)
- ITGB1 (integrin subunit beta 1)
- RPL37A (ribosomal protein L37a)
- CP (ceruloplasmin)
- PDIA3 (protein disulfide isomerase family A member 3)
- USP34 (ubiquitin specific peptidase 34)
- SLC38A1 (solute carrier family 38 member 1)
- PPP2R5E (protein phosphatase 2 regulatory subunit B'epsilon)
- RPLP1 (ribosomal protein lateral stalk subunit P1)
- FTL (ferritin light chain)
- FMNL2 (formin like 2)
- PGK1 (phosphoglycerate kinase 1)
- CCNY (cyclin Y)
- ACSL4 (acyl-CoA synthetase long chain family member 4)
- RNF213 (ring finger protein 213)
- IGF2BP2 (insulin like growth factor 2 mRNA binding protein 2)
- SDC4 (syndecan 4)
- DST (dystonin)
- HELZ (helicase with zinc finger)
- NHSL1 (NHS like 1)
- ATP1B1 (ATPase Na+/K+ transporting subunit beta 1)
- KMT2C (lysine methyltransferase 2C)
- EIF3A (eukaryotic translation initiation factor 3 subunit A)
- GNAQ (G protein subunit alpha q)

Gene set: Entrectinib_HepG2/C3A
Entrectinib perturbation in HepG2/C3A cell line (Tahoe Therapeutics)
